# AD-14-QD12_10uM

Organism: Homo sapiens
Source: Harmonizome dataset NIBR DRUG-seq U2OS MoA Box Gene Expression Profiles
Set type: drug perturbation
Association: gene-drug perturbation associations by differential expression of gene following drug perturbation
Measurement: gene expression by RNA-seq

Dose=10uM, 5-[1-Fluoro-3-hydroxy-7-(4-hydroxy-4-methylpentyl)naphthalen-2-yl]-1,1-dioxo-1,2,5-thiadiazolidin-3-one, Protein tyrosine phosphatase-1B inhibitor;T-cell protein tyrosine phosphatase inhibitor targeting PTPN1, PTPN2 (Novartis, 17747481)

Increased expression (30):
- SNRPD2 (small nuclear ribonucleoprotein D2 polypeptide)
- MYL2 (myosin light chain 2)
- GLS2 (glutaminase 2)
- LAS1L (LAS1 like ribosome biogenesis factor)
- DAD1 (defender against cell death 1)
- C19orf33 (chromosome 19 open reading frame 33)
- MYL6 (myosin light chain 6)
- MTHFD1 (methylenetetrahydrofolate dehydrogenase, cyclohydrolase and formyltetrahydrofolate synthetase 1)
- TRMT112 (tRNA methyltransferase activator subunit 11-2)
- KRT18 (keratin 18)
- SYTL1 (synaptotagmin like 1)
- RPS18 (ribosomal protein S18)
- SPCS1 (signal peptidase complex subunit 1)
- HSPB1 (heat shock protein family B (small) member 1)
- TMEM208 (transmembrane protein 208)
- HSD17B10 (hydroxysteroid 17-beta dehydrogenase 10)
- CAMTA1 (calmodulin binding transcription activator 1)
- TNNT1 (troponin T1, slow skeletal type)
- SF3B6 (splicing factor 3b subunit 6)
- VAPA (VAMP associated protein A)
- GAST (gastrin)
- NAA10 (N-alpha-acetyltransferase 10, NatA catalytic subunit)
- CDC20 (cell division cycle 20)
- DTYMK (deoxythymidylate kinase)
- CAPN15 (calpain 15)
- RPS16 (ribosomal protein S16)
- KLHDC3 (kelch domain containing 3)
- PAQR4 (progestin and adipoQ receptor family member 4)
- IFT22 (intraflagellar transport 22)
- SSR4 (signal sequence receptor subunit 4)

Decreased expression (33):
PPY, KHDC1, ETV6, AMFR, DDX17, MTPN, TMPO, SRXN1, MED14, REPS1, MRGBP, APEX1, VMA21, MRPL47, LSG1, STX3, PDE7A, ARHGAP17, NUFIP2, PPCS, RPS4X, RPL10A, COX7A2, DUT, COPS4,
SF3B1, TSPYL5, HRNR, MPC1, C2orf68, MRPS35, PRKX, NACC1

Link: https://pubchem.ncbi.nlm.nih.gov/compound/17747481
